Set: metformin-1694
Species: Homo sapiens
Database: Enrichr library Old CMAP
Set type: genes differentially expressed after treatment with a drug or compound
Resource: http://www.broadinstitute.org/cmap/

Up-regulated or higher (100):
ADAM15, AGRP, ANKRD12, ARHGDIA, ARHGEF7, ARTN, ATAD5, ATF6B, ATP11A, BMP1, CASP8, CD3D, CD52, CDK3, COL11A2, COL6A2, COQ7, CTSF, CUL5, DGAT1, DNMT3A, DYNC2H1, EHMT1, EXOC7, FADS3,
FBXO38, FKBP10, FLOT1, GABRB2, GGA2, GNA11, GOSR1, H2AX, H4C3, H4C4, HDAC11, HFE, HMGCS1, HSD17B14, ING1, INO80D, ISG20, ISG20L2, ITPR1, JPT2, JUND, KCNMA1, KCTD20, KREMEN2, KYAT1,
LAMC1, LHX6, LMNB1, LOC100287025, LPIN1, LSS, MAPK14, NAB2, NBEAL2, NDE1, NEK1, NF1, NFYA, NR2F6, NR4A1, NUCB1, PAFAH2, PAWR, PHEX, PLCB1, PLK4, PTGDS, PTGS1, RAB28, RAB35,
RARG, RCAN1, RETREG1, RNF126P1, SCAF4, SELL, SLC39A7, SPG21, SRPRA, ST20, STRN, TANC2, TBC1D5, TOP3A, TP53I11, TUBA4B, UBQLN4, UTP18, VDAC3, VPS9D1, WFDC2, ZFPL1, ZNF197, ZNF318, ZNF589

Down-regulated or lower (100):
- ABHD18 (abhydrolase domain containing 18)
- ACVR2A (activin A receptor type 2A)
- AHDC1 (AT-hook DNA binding motif containing 1)
- ALPK1 (alpha kinase 1)
- APOD (apolipoprotein D)
- ARHGAP10 (Rho GTPase activating protein 10)
- ARHGEF3 (Rho guanine nucleotide exchange factor 3)
- B4GALNT1 (beta-1,4-N-acetyl-galactosaminyltransferase 1)
- B4GALT2 (beta-1,4-galactosyltransferase 2)
- BCORL1 (BCL6 corepressor like 1)
- CAPG (capping actin protein, gelsolin like)
- CAPRIN2 (caprin family member 2)
- CCNO (cyclin O)
- CCNT1 (cyclin T1)
- CDKL3 (cyclin dependent kinase like 3)
- CEP72 (centrosomal protein 72)
- CHKB (choline kinase beta)
- CUL9 (cullin 9)
- CYP26A1 (cytochrome P450 family 26 subfamily A member 1)
- DDIT3 (DNA damage inducible transcript 3)
- DHRS7B (dehydrogenase/reductase 7B)
- DNM1 (dynamin 1)
- DVL1 (dishevelled segment polarity protein 1)
- DZANK1 (double zinc ribbon and ankyrin repeat domains 1)
- ECHDC3 (enoyl-CoA hydratase domain containing 3)
- EIF5A2 (eukaryotic translation initiation factor 5A2)
- ERO1A (endoplasmic reticulum oxidoreductase 1 alpha)
- FBRS (fibrosin)
- FBXO22 (F-box protein 22)
- FBXO46 (F-box protein 46)
- FBXW7 (F-box and WD repeat domain containing 7)
- FLJ22184
- FPGS (folylpolyglutamate synthase)
- FSTL3 (follistatin like 3)
- GABPB1-IT1 (GABPB1 intronic transcript)
- GTPBP6 (GTP binding protein 6)
- HIRA (histone cell cycle regulator)
- HOXC10 (homeobox C10)
- HOXC13 (homeobox C13)
- IDI2-AS1 (IDI2 antisense RNA 1)
- KBTBD4 (kelch repeat and BTB domain containing 4)
- KIF16B (kinesin family member 16B)
- KLC2 (kinesin light chain 2)
- KLK5 (kallikrein related peptidase 5)
- LAMB3 (laminin subunit beta 3)
- LCP1 (lymphocyte cytosolic protein 1)
- LIG4 (DNA ligase 4)
- LINC00339 (long independently transcribed non-coding RNA 339)
- LINC01963 (long independently transcribed non-coding RNA 1963)
- LOC202181
- LOC285830
- LOC729991
- MAP3K20 (mitogen-activated protein kinase kinase kinase 20)
- MAP6D1 (MAP6 domain containing 1)
- MC1R (melanocortin 1 receptor)
- MED15 (mediator complex subunit 15)
- METTL25B (methyltransferase like 25B)
- METTL2B (methyltransferase 2B, tRNA N3-cytidine)
- MID1IP1 (MID1 interacting protein 1)
- MPP3 (MAGUK p55 scaffold protein 3)
- MRPL52 (mitochondrial ribosomal protein L52)
- NALF2 (NALCN channel auxiliary factor 2)
- NRGN (neurogranin)
- NXN (nucleoredoxin)
- PARG (poly(ADP-ribose) glycohydrolase)
- PELI1 (pellino E3 ubiquitin protein ligase 1)
- PIN1 (peptidylprolyl cis/trans isomerase, NIMA-interacting 1)
- POLH (DNA polymerase eta)
- POLR3D (RNA polymerase III subunit D)
- PTK6 (protein tyrosine kinase 6)
- PYCR3 (pyrroline-5-carboxylate reductase 3)
- RAB23 (RAB23, member RAS oncogene family)
- RABL6 (RAB, member RAS oncogene family like 6)
- RALGPS2 (Ral GEF with PH domain and SH3 binding motif 2)
- RECQL4 (RecQ like helicase 4)
- RFTN1 (raftlin, lipid raft linker 1)
- RGS19 (regulator of G protein signaling 19)
- RPAP2 (RNA polymerase II associated protein 2)
- RPS6KB2 (ribosomal protein S6 kinase B2)
- SEZ6L2 (seizure related 6 homolog like 2)
- SHARPIN (SHANK associated RH domain interactor)
- SLC25A23 (solute carrier family 25 member 23)
- SLC6A14 (solute carrier family 6 member 14)
- SMPD2 (sphingomyelin phosphodiesterase 2)
- SNUPN (snurportin 1)
- SOX12 (SRY-box transcription factor 12)
- STX17 (syntaxin 17)
- SUZ12P1 (SUZ12 pseudogene 1)
- SYNGR3 (synaptogyrin 3)
- TIMM50 (translocase of inner mitochondrial membrane 50)
- TRIM5 (tripartite motif containing 5)
- TRMT13 (tRNA methyltransferase 13)
- USB1 (U6 snRNA biogenesis phosphodiesterase 1)
- VPS33A (VPS33A core subunit of CORVET and HOPS complexes)
- WRN (WRN RecQ like helicase)
- ZBTB25 (zinc finger and BTB domain containing 25)
- ZNF205 (zinc finger protein 205)
- ZNF276 (zinc finger protein 276)
- ZNF8 (zinc finger protein 8)
- ZSCAN31 (zinc finger and SCAN domain containing 31)
